Organism: Homo sapiens
Source: Enrichr library LINCS L1000 Chem Pert
Set type: genes differentially expressed after treatment with a drug or compound
Resource: https://clue.io/

Up-regulated or higher (13):
- ACTB (actin beta)
- AGK (acylglycerol kinase)
- AKIRIN2-AS1
- ATRX (ATRX chromatin remodeler)
- AXIN1 (axin 1)
- B9D1 (B9 domain containing 1)
- C1orf54 (chromosome 1 open reading frame 54)
- CRB1 (crumbs cell polarity complex component 1)
- DHRS9 (dehydrogenase/reductase 9)
- NPM1 (nucleophosmin 1)
- PPID (peptidylprolyl isomerase D)
- PTPN13 (protein tyrosine phosphatase non-receptor type 13)
- ZFAND5 (zinc finger AN1-type containing 5)

Down-regulated or lower (8):
ATP2A3, BTD, ERAP1, GRK3, PLXNA1, PSMB5, RAI14, SPDL1

Gene list: CPC005 MCF7 6H-hydroxytacrine maleate (r,s)-10.0
